# CPC014 A375 6H-rifampicin-10.0

Organism: Homo sapiens
Source: Enrichr library LINCS L1000 Chem Pert
Set type: genes differentially expressed after treatment with a drug or compound
Resource: https://clue.io/

Up-regulated or higher (68):
ACAA2, ADGRG1, AFF1, ALDOA, ARHGAP12, ARHGEF4, ATP2C1, BAG3, CACNA1I, CCHCR1, CDK10, CDK8, CHCHD7, CLEC1B, COPZ1, DBI, DCAF11, DEFB1, ECEL1, EYA2, FAM149B1, FBXO24, FBXO9, HTR5A, HUNK,
IL27RA, INPP5B, INTS9, ITCH, KCND3, KIF17, KNG1, KRT31, L1CAM, LAP3, LHCGR, LHFPL6, MOCS2, MPZL1, NCAPD2, NPBWR2, NPEPL1, NPRL3, OGT, OR7A5, PATJ, PCNA, PGAM1, PGGT1B, PHKA1,
PIGF, POU3F2, PPP1R14B, PPP2R5D, PRAMEF11, PRDM10, PRDM16, PRPF18, PSMD10, PSORS1C2, REEP4, RPA1, RREB1, TANC2, TM9SF1, ZNF821, ZNF83, ZNF862

Down-regulated or lower (27):
- ABHD5 (abhydrolase domain containing 5, lysophosphatidic acid acyltransferase)
- ACSBG1 (acyl-CoA synthetase bubblegum family member 1)
- ADCY2 (adenylate cyclase 2)
- ALDH6A1 (aldehyde dehydrogenase 6 family member A1)
- AMACR (alpha-methylacyl-CoA racemase)
- ARID4B (AT-rich interaction domain 4B)
- ARL2BP (ARF like GTPase 2 binding protein)
- ARRB2 (arrestin beta 2)
- BRD4 (bromodomain containing 4)
- CA5BP1 (carbonic anhydrase 5B pseudogene 1)
- CALM1 (calmodulin 1)
- CCDC15 (coiled-coil domain containing 15)
- CCDC25 (coiled-coil domain containing 25)
- CD40 (CD40 molecule)
- CENPM (centromere protein M)
- CEP135 (centrosomal protein 135)
- CROCC (ciliary rootlet coiled-coil, rootletin)
- DEPDC1 (DEP domain containing 1)
- ERN1 (endoplasmic reticulum to nucleus signaling 1)
- FBXW10B (F-box and WD repeat domain containing 10B)
- GABRP (gamma-aminobutyric acid type A receptor subunit pi)
- NMT1 (N-myristoyltransferase 1)
- PPP1R17 (protein phosphatase 1 regulatory subunit 17)
- REX1BD (required for excision 1-B domain containing)
- STK10 (serine/threonine kinase 10)
- TNFRSF21 (TNF receptor superfamily member 21)
- UTP25 (UTP25 small subunit processome component)
